Organism: Homo sapiens
Source: Harmonizome dataset Tahoe Therapeutics Tahoe 100M Perturbation Atlas
Set type: drug perturbation
Association: gene-drug perturbation associations by differential expression of gene following drug perturbation
Measurement: gene expression by RNA-seq

Increased expression (100):
- HSP90AA1 (heat shock protein 90 alpha family class A member 1)
- TXNRD1 (thioredoxin reductase 1)
- HSPH1 (heat shock protein family H (Hsp110) member 1)
- HSP90AB1 (heat shock protein 90 alpha family class B member 1)
- GOLGA4 (golgin A4)
- WAC (WW domain containing adaptor with coiled-coil)
- DSCAM (DS cell adhesion molecule)
- SPAG9 (sperm associated antigen 9)
- TAF1D (TATA-box binding protein associated factor, RNA polymerase I subunit D)
- HNRNPU (heterogeneous nuclear ribonucleoprotein U)
- NPM1 (nucleophosmin 1)
- RBM39 (RNA binding motif protein 39)
- YAP1 (Yes1 associated transcriptional regulator)
- BIRC3 (baculoviral IAP repeat containing 3)
- RTN4 (reticulon 4)
- CXCL8 (C-X-C motif chemokine ligand 8)
- NAP1L1 (nucleosome assembly protein 1 like 1)
- HNRNPA2B1 (heterogeneous nuclear ribonucleoprotein A2/B1)
- FXR1 (FMR1 autosomal homolog 1)
- SET (SET nuclear proto-oncogene)
- MACF1 (microtubule actin crosslinking factor 1)
- CD44 (CD44 molecule (IN blood group))
- SLC7A11 (solute carrier family 7 member 11)
- TOP2A (DNA topoisomerase II alpha)
- ANXA2 (annexin A2)
- SREK1 (splicing regulatory glutamic acid and lysine rich protein 1)
- EEF2 (eukaryotic translation elongation factor 2)
- FMNL2 (formin like 2)
- MATR3 (matrin 3)
- ANKRD28 (ankyrin repeat domain 28)
- MBNL1 (muscleblind like splicing regulator 1)
- QKI (QKI, KH domain containing RNA binding)
- NAMPT (nicotinamide phosphoribosyltransferase)
- BIRC6 (baculoviral IAP repeat containing 6)
- PALM2AKAP2 (PALM2 and AKAP2 fusion)
- HSPA9 (heat shock protein family A (Hsp70) member 9)
- GSK3B (glycogen synthase kinase 3 beta)
- CLTC (clathrin heavy chain)
- SEPTIN2 (septin 2)
- KIF5B (kinesin family member 5B)
- ANLN (anillin, actin binding protein)
- CHD1 (chromodomain helicase DNA binding protein 1)
- CRY1 (cryptochrome circadian regulator 1)
- CALM2 (calmodulin 2)
- LUC7L3 (LUC7 like 3 pre-mRNA splicing factor)
- LCORL (ligand dependent nuclear receptor corepressor like)
- HSPA8 (heat shock protein family A (Hsp70) member 8)
- RNF145 (ring finger protein 145)
- GPBP1 (GC-rich promoter binding protein 1)
- MYH9 (myosin heavy chain 9)
- CBFA2T2 (CBFA2/RUNX1 partner transcriptional co-repressor 2)
- ASXL1 (ASXL transcriptional regulator 1)
- ADAM17 (ADAM metallopeptidase domain 17)
- YBX3 (Y-box binding protein 3)
- ITGB1 (integrin subunit beta 1)
- IARS1 (isoleucyl-tRNA synthetase 1)
- AHNAK (AHNAK nucleoprotein)
- SMC4 (structural maintenance of chromosomes 4)
- MAP3K2 (mitogen-activated protein kinase kinase kinase 2)
- RICTOR (RPTOR independent companion of MTOR complex 2)
- RAD23B (RAD23 nucleotide excision repair protein B)
- NKTR (natural killer cell triggering receptor)
- ITCH (itchy E3 ubiquitin protein ligase)
- MAP1B (microtubule associated protein 1B)
- ZNF292 (zinc finger protein 292)
- BIRC2 (baculoviral IAP repeat containing 2)
- EIF4G2 (eukaryotic translation initiation factor 4 gamma 2)
- TSC22D2 (TSC22 domain family member 2)
- ZFP91 (ZFP91 zinc finger protein, atypical E3 ubiquitin ligase)
- PUM2 (pumilio RNA binding family member 2)
- SQSTM1 (sequestosome 1)
- G3BP1 (G3BP stress granule assembly factor 1)
- FLNA (filamin A)
- CENPF (centromere protein F)
- LOC112694756 (uncharaterized LOC112694756)
- NFAT5 (nuclear factor of activated T cells 5)
- HNRNPDL (heterogeneous nuclear ribonucleoprotein D like)
- HSPD1 (heat shock protein family D (Hsp60) member 1)
- HNRNPM (heterogeneous nuclear ribonucleoprotein M)
- MIS18BP1 (MIS18 binding protein 1)
- PAPOLA (poly(A) polymerase alpha)
- ATF7IP (activating transcription factor 7 interacting protein)
- BCLAF1 (BCL2 associated transcription factor 1)
- YWHAZ (tyrosine 3-monooxygenase/tryptophan 5-monooxygenase activation protein zeta)
- NR1D2 (nuclear receptor subfamily 1 group D member 2)
- DIAPH3 (diaphanous related formin 3)
- TFG (trafficking from ER to golgi regulator)
- SLC2A3 (solute carrier family 2 member 3)
- ITSN2 (intersectin 2)
- ATP1B3 (ATPase Na+/K+ transporting subunit beta 3)
- CTNNA1 (catenin alpha 1)
- SETD5 (SET domain containing 5)
- TRIO (trio Rho guanine nucleotide exchange factor)
- BRD2 (bromodomain containing 2)
- JMJD1C (jumonji domain containing 1C)
- ERBIN (erbb2 interacting protein)
- TPX2 (TPX2 microtubule nucleation factor)
- GARS1 (glycyl-tRNA synthetase 1)
- TRA2A (transformer 2 alpha homolog)
- YY1 (YY1 transcription factor)

Decreased expression (100):
ZC3HAV1, IMMP2L, TPT1, HMGA2, PLOD2, OASL, INTS6, AGAP1, ZSWIM6, PTMA, MBD5, IGFBP3, LDHA, SIPA1L3, ENO2, SLC25A37, PHLDB2, RIGI, GBE1, RAI14, ZBTB20, EGR1, PITPNC1, TMSB10, VCL,
IFIT2, AOPEP, RPL35A, N4BP2L2, SH3KBP1, DDX60, ANGPTL4, SMYD3, IFITM3, SCFD1, ST3GAL3, RPL31, FMN1, RNF213, PTPRG, RAD51B, ZNF609, BTBD9, PAG1, EXT1, NIBAN2, SEMA4B, GPC5, IFIT3, FBXL7,
RPL36, IGF2, SETX, PCNX4, PRELID2, SRSF9, GNAS, HLA-B, RABGAP1L, OSMR, ERN1, SERPINE2, PACS1, FN1, PRKCA, UBE2E2, MYL12A, HLA-A, SKI, NT5E, PRH1, MICU1, KLHL5, ZKSCAN1, C6orf62,
MAP3K20, ETV6, S100A9, TSC22D1, EGFR, CALM1, MAML3, RPL37, NF1, CCNH, TRIM5, ABR, CHSY1, GLRX, TMED7-TICAM2, DLGAP3, JAZF1, IFI44, RCOR1, ARMH4, BICRAL, FOXO3, HDAC9, H3-3B, BRIP1

Gene list: Niclosamide (olamine)_SW 1271
Niclosamide (olamine) perturbation in SW 1271 cell line (Tahoe Therapeutics)
